Set: BC-84-BQ58_0.1uM
Species: Homo sapiens
Database: Harmonizome dataset NIBR DRUG-seq U2OS MoA Box Gene Expression Profiles
Description: Dose=0.1uM, N(6)-cyclohexyl-2-O-methyladenosine, Adenosine A1 Agonists;ADORA1 agonist targeting ADORA1 (Novartis, 164305)
Link: https://pubchem.ncbi.nlm.nih.gov/compound/164305
Set type: drug perturbation
Association: gene-drug perturbation associations by differential expression of gene following drug perturbation
Measurement: gene expression by RNA-seq

Increased expression (180):
LGALS3BP, ESR1, COX8A, KRT17, PPIB, SNRPB, MFAP2, MYL6, HSPB1, PTOV1, RPL37A, TIMP1, SSR4, LMNA, MDK, ROMO1, UBE2C, SEC61A1, RABAC1, PRAF2, NT5DC2, GSDMD, CD81, SLC3A2, EIF5AL1,
ADRM1, LGALS1, PAFAH1B3, RPS15, SNRPA, PLEC, RPS5, RPL18, SSNA1, GAPDH, ATOX1, PLXNB2, TPM2, P4HB, GPC1, GRN, TUFM, PDLIM4, RNASEH1, CD151, CDC20, RPS15A, FAAP20, PCOLCE, PHPT1,
BOP1, GALE, EDF1, TMEM9, CST3, NDUFA3, UBA1, ARL2, NUDT1, PCSK1N, SLC29A1, CCS, TIMM17B, PRPF8, SDC4, MOGS, TUBB, MTLN, HSD17B10, MVP, SNRPD2, TOMM40, ZYX, CTSD, HDGFL2,
HYAL2, HMGA1, BCAR1, FUS, CALR, ABHD14A-ACY1, CENPM, SRMS, PELP1, FAM50A, VPS28, CDK11A, MBOAT7, CLU, RPL18A, AP2S1, TRANK1, ITPKA, SPATA20, TAF6, TPTEP2-CSNK1E, CPNE2, TIMM44, RNF39, SCAND1,
MMP28, UBL7, S100A9, NDUFA13, IFI30, MYL9, LSMEM1, PRPF19, UBXN1, BCL7C, NDUFS8, EIF6, PI4KB, TAF15, IMPDH2, YIF1A, PPP4C, PIGU, SNX8, NAT9, SLC25A23, EPHB3, PIH1D1, NDUFA9, PDE4A,
ZNF593, EIF3G, ASPSCR1, NAA38, RNF145, ZNF428, CAVIN1, CCND3, CSDC2, PSORS1C1, TCOF1, CST5, DDX41, TNNI3, LAMP1, POLDIP3, FASTK, COPG2, ERGIC3, CD82, MZT2A, DPP7, RPL28, TELO2, EEF1A2,
CCNI, TEDC1, MMP14, BEST4, TRPC4AP, LY6E, S100A6, MICOS13, FADS2, POLR2E, UNC13D, NPPC, UBL4A, CIB1, ATAD3A, FAM174C, TOP3B, AURKAIP1, STK11, LTBP4, NDUFS7, SLC33A2, FASN, CAPNS1, GPAA1,
RPS27, AAAS, CNFN, RRP9, PNPLA2

Decreased expression (627):
RPL9, OLA1, XPNPEP3, RPS27A, RPS12, RPS23, RPS8, RPL12, PCLAF, ARMC10, MTHFD2, RPS20, TRAF3, RPL27A, RPS13, BZW2, CMAS, RPS17, RPS3A, TPT1, KIF11, MRPL33, DYNLL1, EIF4G2, TUBB6,
CLPTM1L, PPP1CC, ARF4, RPL5, KNSTRN, ZXDB, FBXO22, VDAC3, PEX2, NDN, CCT5, RPL23A, CYCS, NBEAL1, ERO1A, SLC25A5, COA4, ELOVL5, RPL6, PTCD3, ATP5F1E, UBE2D3, PRDX3, AKR1B1, TARDBP,
RBX1, PCLO, RSL24D1, RPS6, CPOX, DERPC, ACTG1, RPL34, SS18L2, BEST1, RAN, POLR2B, CHCHD1, PPP4R3A, NGDN, PRKCH, COTL1, RHOQ, UQCRFS1, AKIRIN1, FAM219B, SELENOH, NDUFB2, C12orf75, CALM2,
SEH1L, PTGES3, VIM, JPT2, CNIH1, AFG3L2, NPM1, KTN1, CCNC, FBXO21, IPO11, PELO, ARPC5, MAP2K1, EIF3L, NIPSNAP2, TYMS, RPS24, TMSB10, CFH, CCT6A, RNF20, RAB32, DDX5, TAF7,
FTH1, GNAS, LRRC37B, EIF3J, SACK1D, PDCD6IP, SPPL2A, RPL10A, RPL30, RPS27L, GGH, ORC5, AASDHPPT, EIF3I, TM2D2, PPIF, ANP32B, BTBD10, TMEM242, ZDHHC6, FUNDC1, RPL23, LSM5, TIAL1, SRP9,
GTF2A2, CAV1, PEBP1, STN1, AKT3, VMP1, ACKR3, PILRA, GLRX5, PRAME, UBE2E3, PRKD3, ZNF90, GLYAT, RPS16, PXMP2, COPS9, YBX3, EIF1, ADPGK, MAGEC1, RNF115, TIMM29, STOM, TOMM7,
ATP5PF, TSPYL5, GABRB3, OGDHL, ANXA5, RPL4, RPL7, GLS2, ZNF346, RBM15B, TMED10, ACTN1, DDX56, HMGB1, STAC, SH3BGRL, ARPC1A, SLC25A51, MTMR12, CDK1, SMC4, CAPN2, KCNK1, CDKAL1, MOGAT2,
EID2B, GLO1, RPS4X, EXOC5, GTF3A, ATP5PB, CYTL1, CDK2, RAB11FIP1, TXNL4A, HOXA10, RTF2, CHMP4B, ILF2, LGALS3, CCZ1B, METTL9, TWF1, DERL2, TRIR, STMN1, TMX1, HRNR, RAP1B, CHCHD2,
HMOX1, CMTM3, SAP130, HMGN3, GNG12, TOMM20, KRT10, IRF2BP2, RPN2, QKI, SH3BP5, CANX, MGAT5B, BTG3, DNAJC25-GNG10, PIP5K1A, DR1, WASHC2A, DHRS2, NACA, YY1, CCT2, PPA1, KMT2E, NOL11,
SRSF9, TRIM33, SNRPG, SEC13, PSEN1, SUMO2, ALKBH5, RIOX1, GINS1, RAB5IF, PAAF1, PFDN1, RGMB, VPS4B, MTHFD1L, OSGIN2, MAPK6, KIF4A, SRSF3, MAP3K7CL, NEDD4, NFKBIA, NDUFB6, COX7A2, RNF11,
EEF1A1, CRTAC1, ZNF644, CCDC25, AIF1L, MUSK, RPL32, CAPZA1, CENPK, SPA17, SMUG1, CCSAP, MRPL35, IER3IP1, LDHA, MRFAP1L1, PTPN3, ZNF7, RPS10, TSLIG3A, PRKCA, PPP1R8, SELENOT, LYPLA1, EMC8,
MAT2A, PRPSAP1, ATP5F1B, TMED2, AP2B1, TMPRSS4, NEURL1B, GNB1, RXYLT1, BAG3, MAPK1IP1L, GRPEL2, SRSF4, GNPAT, MAGEA4, HSP90AB1, RAB8B, VMA12, KDM3B, RAB1A, PANK4, RRAD, TSR3, GON7, POTEF,
BTBD1, EIF4H, HINT3, SF3B1, PBX1, MLEC, HERPUD1, ABL2, TRIM37, SOD1, PFDN5, PRKRA, RXRA, CENPL, FBXO9, COX6C, CHSY1, NAP1L1, RNF169, TOMM5, TTC3, NIFK, PLPP6, PPP4R1, VAMP1,
TRIP12, BIRC5, DECR2, SRI, CLCN3, LTA4H, BPTF, VPS13D, MATR3, CDC123, HBP1, PDHB, GPBP1L1, ATL3, LEPROTL1, TPST2, NCBP2, TMEM218, GRSF1, CSE1L, MAGED1, ZPR1, ELOC, IWS1, VTA1,
SKP1, ZNF275, RPL27, MMS19, PLA2G12A, SART3, HMMR, PTTG1, PPCS, CCDC152, GNA13, TPM1, FUT8, B3GALNT2, POLR1E, RHOB, AURKA, CTSC, TAF9, CTNNAL1, CDC42EP3, GHITM, ARFGAP3, ALDH2, PALLD,
CENPW, MEF2A, MOB1A, MRGBP, DNAJC14, ALG2, ANKRD44, PHLDB2, CABLES2, HNRNPD, TMEM126B, HNRNPLL, NAB1, UBE3C, SPANXA2, CCDC90B, CYB5A, MORF4L2, DDX20, CDKN1B, EI24, TM4SF1, EIF2D, DUT, MBOAT2,
IFNGR1, ERGIC2, CCNQ, CSRNP2, HENMT1, RAI14, CDR2, GOLT1B, NCOR1, ATP6V0E1, GJD3, SUB1, CFAP20, VPS26C, DSCC1, STOML2, BUB3, PSMD9, HEBP1, CSNK1G3, GTF2E2, ATP6V1D, FRMD6, RRM2, CDC23,
PPP2CA, FNBP4, PURB, CTCF, TMEM165, EIF5, TASOR2, XPO5, HIGD1A, NDUFAB1, METTL5, ST13, DBI, TRAM1, GPN1, WNT5A, MZT1, PRMT6, FBXO25, FBXO11, LIN9, NABP2, HNRNPC, CAV2, CD59,
ZNHIT6, ZNHIT3, GBE1, AP1G1, GTF3C6, IFT38, MRPL32, GTSF1, CTR9, SP100, XXYLT1, MED28, COMMD6, ZC3H8, LOC102724560, PTS, ATG12, KSR1, MAGEA12, RPS21, KCNC4, ZNF189, PSMG2, ADI1, AAGAB,
TMEM69, SMCR8, PSMB1, COPRS, CCDC117, S100A10, DPH2, CREBZF, RAB29, UQCRQ, VPS8, TAB2, PRKDC, RPL19, CRIPT, BICD2, KCNJ3, ABCE1, RND3, NXN, HMGCS1, DPH3, BEX2, WASL, RRAGD,
GABARAPL2, PGRMC1, C5orf22, MAGEA1, GNPDA2, BLOC1S2, NANS, SLC25A3, RPLP0, AP5Z1, IFT54, POLR1D, OGA, PDS5A, MTPN, PSAT1, TSLIG2, KHDRBS1, PTMA, ST3GAL5, TRIP13, HINT1, MRPL45, HNRNPF, MNAT1,
MCU, PSMD2, VSIG10, STAU1, CRKL, MTX2, USP1, WBP11, SND1, RUNX2, NUAK1, TPI1, ASB8, RSRC1, PSMA5, HIVEP3, EIF3D, KHDC1, ADNP2, PDIA5, KIF20B, CCT4, GPM6A, OXSR1, EFEMP1,
TMPRSS3, MAGEB2, UBE2I, RMI2, LDHB, PCGF5, TMEM143, NKTR, PTP4A2, ZNF84, MINPP1, CDK4, TAF11, TXN2, TPGS2, EIF2B2, NEK2, MRPL9, SRP14, LIN37, ECI2, STARD8, UBP1, PCDHB11, PSMB4,
PDXDC1, UFSP2, DNMT1, MAGEA3, HIBADH, PRPF38A, GPC6, PET117, UBE4B, HLA-B, FBXO45, PCBP2, EID1, PLPP4, YWHAG, RPL35, KCNH3, HSBP1, SEC22A, ID1, ZNF347, TYW1B, CLIP4, BBX, MYEOV,
CIAO2A, NBR1, FOXK1, SDHD, ADNP, PTCH1, NINL, CCN2, AFDN, YTHDF3, MRPS7, ABCC3, ACTL6A, DLAT, FAM216A, NTAN1, LRRC23, SUN3, RCHY1, APOBEC3B, ZBED4, RBMX2, COMMD7, ZFP62, MLPH,
PITPNB, CD2AP
